Organism: Homo sapiens
Source: Harmonizome dataset Tahoe Therapeutics Tahoe 100M Perturbation Atlas
Set type: drug perturbation
Association: gene-drug perturbation associations by differential expression of gene following drug perturbation
Measurement: gene expression by RNA-seq

Increased expression (100):
PTMA HSP90AB1 EIF1 NPM1 HSP90AA1 TMSB4X P4HA1 SPAG9 APLP2 AKAP12 NAMPT ITGB1 ERO1A RBM39 FAM13A SPTBN1 FHIP1A CCNL1 CXCL8 CALM2 PGK1 TOP2A DENND4A PABPC1 PPP1R15A
VMP1 ERRFI1 DSCAM B2M APP RPL4 AKAP13 PLAU SAMD4A ENO1 PTTG1IP INSIG2 SLC5A3 FXR1 PAPOLA DHX15 EREG CANX TXNRD1 KMT2E NUP58 ZFC3H1 KIF5B HSPD1 CLIP4
ASPH HNRNPC NPEPPS HELZ EIF4A2 ACTR3 NFKBIA PPP1R15B KANSL1 MCTP1 TPM1 HMGB2 BTAF1 ESYT2 HIF1A MNAT1 SMAD3 MYL6 EZR ARHGAP5 RPL5 FOXO3 WAC MT2A TFRC
MICU1 BACE2 SF3B1 RPS3 KDM3A TFPI NRIP1 HSPA8 AP2B1 ARL5B NCKAP1 TPM3 UBC MYOF RPLP0 FAM3C PDIA3 OSBPL9 ARRDC3 CCNY PNN MYH9 PLOD2 ZFAND3 ARL6IP1

Decreased expression (100):
- IGFBP3 (insulin like growth factor binding protein 3)
- HSP90B1 (heat shock protein 90 beta family member 1)
- GAPDH (glyceraldehyde-3-phosphate dehydrogenase)
- IFI27 (interferon alpha inducible protein 27)
- TMSB10 (thymosin beta 10)
- MMP7 (matrix metallopeptidase 7)
- CD55 (CD55 molecule (Cromer blood group))
- RNF213 (ring finger protein 213)
- KRT19 (keratin 19)
- WSB1 (WD repeat and SOCS box containing 1)
- MX1 (MX dynamin like GTPase 1)
- EFNA5 (ephrin A5)
- VIM (vimentin)
- HLA-B (major histocompatibility complex, class I, B)
- JUP (junction plakoglobin)
- ARHGAP26 (Rho GTPase activating protein 26)
- NRG3 (neuregulin 3)
- NHS (NHS actin remodeling regulator)
- MUC4 (mucin 4, cell surface associated)
- ZFP36L1 (ZFP36 like 1 zinc finger CCCH-type)
- LOC112694756 (uncharaterized LOC112694756)
- SEMA4B (semaphorin 4B)
- FTL (ferritin light chain)
- IFI6 (interferon alpha inducible protein 6)
- FTH1 (ferritin heavy chain 1)
- RAD51B (RAD51 paralog B)
- IFI16 (interferon gamma inducible protein 16)
- MAML2 (mastermind like transcriptional coactivator 2)
- LAMB3 (laminin subunit beta 3)
- PITPNC1 (phosphatidylinositol transfer protein cytoplasmic 1)
- MX2 (MX dynamin like GTPase 2)
- PDE4D (phosphodiesterase 4D)
- IFITM3 (interferon induced transmembrane protein 3)
- STAT1 (signal transducer and activator of transcription 1)
- ISG15 (ISG15 ubiquitin like modifier)
- HMGA1 (high mobility group AT-hook 1)
- ITGA3 (integrin subunit alpha 3)
- LMO7 (LIM domain 7)
- HILPDA (hypoxia inducible lipid droplet associated)
- MAP1B (microtubule associated protein 1B)
- OSMR (oncostatin M receptor)
- EXT1 (exostosin glycosyltransferase 1)
- INPP4B (inositol polyphosphate-4-phosphatase type II B)
- HSPG2 (heparan sulfate proteoglycan 2)
- PCDH7 (protocadherin 7)
- OPTN (optineurin)
- S100A10 (S100 calcium binding protein A10)
- RRBP1 (ribosome binding protein 1)
- COXFA4L3 (cytochrome c oxidase associated subunit FA4L3)
- AGAP1 (ArfGAP with GTPase domain, ankyrin repeat and PH domain 1)
- SEMA3A (semaphorin 3A)
- SLC12A2 (solute carrier family 12 member 2)
- SERPINB1 (serpin family B member 1)
- HLA-A (major histocompatibility complex, class I, A)
- GPRC5A (G protein-coupled receptor class C group 5 member A)
- TMC5 (transmembrane channel like 5)
- DDX60 (DExD/H-box helicase 60)
- IFITM1 (interferon induced transmembrane protein 1)
- ITGB4 (integrin subunit beta 4)
- AHNAK2 (AHNAK nucleoprotein 2)
- ELL2 (elongation factor for RNA polymerase II 2)
- CP (ceruloplasmin)
- PARP14 (poly(ADP-ribose) polymerase family member 14)
- LAMC2 (laminin subunit gamma 2)
- NCKAP5 (NCK associated protein 5)
- NRP1 (neuropilin 1)
- H1-0 (H1.0 linker histone)
- EGFR (epidermal growth factor receptor)
- RPLP1 (ribosomal protein lateral stalk subunit P1)
- DST (dystonin)
- LAMA5 (laminin subunit alpha 5)
- SIPA1L3 (signal induced proliferation associated 1 like 3)
- BCL2L1 (BCL2 like 1)
- MYO1E (myosin IE)
- MUC1 (mucin 1, cell surface associated)
- RAB7A (RAB7A, member RAS oncogene family)
- TNFRSF6B (TNF receptor superfamily member 6b)
- HMGA2 (high mobility group AT-hook 2)
- ABCA1 (ATP binding cassette subfamily A member 1)
- AHR (aryl hydrocarbon receptor)
- SLC6A14 (solute carrier family 6 member 14)
- DDX60L (DExD/H-box 60 like)
- CD74 (CD74 molecule)
- ZNF609 (zinc finger protein 609)
- ITGA1 (integrin subunit alpha 1)
- LAMA4 (laminin subunit alpha 4)
- S100A11 (S100 calcium binding protein A11)
- ZBTB20 (zinc finger and BTB domain containing 20)
- NDRG1 (N-myc downstream regulated 1)
- CEMIP (cell migration inducing hyaluronidase 1)
- BLZF1 (basic leucine zipper nuclear factor 1)
- HELZ2 (helicase with zinc finger 2)
- SLCO3A1 (solute carrier organic anion transporter family member 3A1)
- SP100 (SP100 nuclear body protein)
- NPAS2 (neuronal PAS domain protein 2)
- LRRFIP1 (LRR binding FLII interacting protein 1)
- SVIL (supervillin)
- MUC16 (mucin 16, cell surface associated)
- SYNE2 (spectrin repeat containing nuclear envelope protein 2)
- RNF19A (ring finger protein 19A, RBR E3 ubiquitin protein ligase)

Gene set: Phenylephrine (hydrochloride)_CFPAC-1
Phenylephrine (hydrochloride) perturbation in CFPAC-1 cell line (Tahoe Therapeutics)
